# SPINDOC

Organism: Homo sapiens
Source: CM4AI KOLF21J CRISPRi Gene Perturbation Atlas, Harmonizome

Up-regulated genes (246):
ACP4, ADCY4, AGBL4, AGT, ALX4, ANAPC1, APBA2, ASB15, ASCL1, ATG4A, ATP7A, B3GALT2, B3GNT3, BIRC3, BLTP2, BMP3, BRDT, C2orf78, CAMK1, CAMLG, CARD14, CASP4, CCDC195, CCDC89, CCDC9,
CCNL2, CD226, CD80, CDC123, CDH22, CERCAM, CFAP107, CFD, CHIT1, CHN1, CHRM2, CIST1, CLDN14, CLEC20A, CLEC4D, CLIC5, CLRN2, CNNM4, COL19A1, COL20A1, COMP, CPSF4L, CRHR1, CRY1, CRYGB,
DCLRE1B, DENND2C, DENND6B, DERPC, DEUP1, DHFR, DISP2, DPEP1, DTNB, DUSP8, EDAR, EEF1AKMT3, ELAVL4, EPOR, ERAS, ERN1, ERP29, ETV2, EXOC1, FABP1, FAM163A, FAM209B, FAM240A, FAM3B, FAT4,
FBXO40, FCRLB, FGF18, FMO2, FNDC5, FSTL1, FZD9, GABRB1, GFAP, GH1, GNG5, GNRH2, GP1BA, GPR158, GPR62, GRAP2, GRIN1, GSTM5, GUCA1C, HGF, HKDC1, HLX, HSD3B7, HTR3C, IGLL5,
IL1R1, ITGAM, ITGB7, ITGBL1, ITPKA, JADE3, JAML, KCND3, KCNH4, KCNJ4, KIAA0825, KLF2, KRT15, LBX2, LDHC, LMX1B, LORICRIN, LRRC10B, LRRD1, MAP3K7CL, MB, MCHR2, ME3, MEIOSIN, METTL9,
MFSD6L, MT1G, NCF1, NDRG1, NDST4, NF1, NHLRC3, NLRP5, NPAS4, NPFFR1, NT5DC4, NTN5, NUTM2A, NXPH3, NXPH4, OAS3, OCA2, OCLN, ODAD4, ODAPH, ODF4, OOSP1, OR2A1, OR51M1, OR52E5,
OR56A4, OR5V1, ORM2, PDE1B, PDIA2, PDK4, PEX11A, PIWIL3, PLAAT2, PLET1, PLGLB1, PMP2, POF1B, POPDC2, POSTN, PPP1R14C, PPP1R27, PPP6R1, PRAME, PRB2, PRKCA, PROZ, PTK6, RAD51AP2, RB1,
RBM25, RGPD3, RILPL1, ROBO4, RPA4, RPL23, RPL31, RPL41, RPS16, RUFY4, S100A14, S100P, S100Z, SASH3, SBSN, SCML4, SERPINA11, SERPINB10, SERPINB2, SHC2, SIGLEC9, SLC14A1, SLC25A2, SLC25A41, SLC26A9,
SLC2A2, SLC32A1, SLC39A5, SLC3A2, SLC51B, SMCO3, SMPX, SOX1, SPATS2, SPDYE21, SPINK6, ST8SIA5, SULT2A1, SULT6B1, SUMO1, TAGLN2, TBX10, TDRD10, TDRD6, TERB1, TEX48, TFF2, THTPA, TMA16, TMIGD3,
TMPRSS4, TNFRSF11B, TOMT, TRIM67, TRIM7, TSPAN16, TSSC4, UGT2B4, UNC93A, UTS2R, VIT, VSIR, WEE2, WLS, WNT5A, ZC3H11D, ZCCHC24, ZNF302, ZNF582, ZNF662, ZNF705D
